Organism: Mus musculus
Source: Enrichr library RNAseq Automatic GEO Signatures Mouse
Set type: genes differentially expressed between conditions of a GEO RNA-seq study

Up-regulated or higher (250):
Abca1, Abcb1b, AC182748.3, Acot1, Acta2, Actb, Acyp1, Adamts8, Ahnak, Ankrd10, Ankrd17, Anln, Anxa3, Anxa5, Ap3m1, Arhgap11a, Arhgap29, Asah1, Asxl2, Atrnl1, B2m, Bnip3l, Btg2, Btg3, Cadm1,
Calb1, Calca, Cald1, Camk1d, Canx, Cav1, Cavin3, Cbfb, Ccdc80, Ccl20, Ccn1, Ccn4, Ccnb1, Ccnd1, Ccnd2, Ccng1, Cd109, Cd44, Cd9, Cdk1, Cdk6, Cdkn2b, Cebpd, Cenpe, Cenpf,
Cimip2a, Clic4, Cnn1, Cnn3, Col1a1, Col4a5, Col5a2, Col8a1, Cp, Cpe, Crym, Ctnna1, Ctsb, Dbi, Ddx23, Dgkk, Dkk3, Dnajc2, Dock10, Dynlt3, Eda2r, Ednrb, Eef1b2, Ehd4, Emp1,
Emp2, Epha4, Eri1, Ermard, Ets1, Ezr, F11r, Fabp7, Fam111a, Fas, Fat1, Fbln5, Fbxo5, Fkbp9, Flvcr1, Fndc3a, Foxm1, Foxo1, Fst, Fstl1, Furin, Fzd10, Gask1b, Gdpd2, Gja1,
GM10722, Gm15280, GM20721, Gm4332, Gm6563, Gm6741, Gng5, Gpc4, Gpm6b, Gpr22, Gxylt2, Hbegf, Hes1, Hmgb2, Hmgcll1, Hmgn1, Hopx, Hoxc8, Hsp90aa1, Hsp90ab1, Hsp90b1, Hspa4, Igdcc4, Igfbpl1, Itga6,
Itgb8, Itm2b, Jam2, Jun, Jup, Kcne5, Kif1c, Klkb1, Laptm4a, Ldaf1, Lgals1, Lima1, LTO1, Marf1, Mastl, Mcam, Mcl1, Mcm4, Mcm6, Med21, Metrn, Msn, Myl12a, Myof, Nacc2,
Ndufa5, Nedd9, Nes, Nfe2l2, Nfib, Npffr1, Npnt, Nucleolin, Nusap1, Nxn, Odc1, Osbpl3, P4ha1, Pabpc1, Paip1, Pakap, Pclaf, Pde1a, Pdgfc, Pdia3, Pdia6, Pdpn, Pgk1, Phkg1, Phtf2,
Pi4k2b, Plat, Plau, Plod2, Pm20d1, Pmaip1, Pnrc1, Polr2k, Pon2, Ppic, Prdx1, Prdx3, Prnp, Pros1, Prr13, Prss23, Ptgr1, Ptn, Rab10, Rabgap1, Rad50, Rdh10, Rpl13a, Rpl37a, Rpl37rt,
Rpl39, Rpl4, Rps27l, Rrm2, S100a6, S100pbp, Samtor, Scaf11, Scd2, Scg2, Sec61a1, Selenof, Sema3c, Sft2d1, Shisa3, Shisal2b, Skic8, Slbp, Rfc1, Slc39a2, Slc43a3, Slc71a2, Smarca1, Sparc, Spr,
Ss18, Stard5, Stk17b, Syn3, Tagln, Tanc1, Tceal9, Tcf4, Tgoln1, Thbs2, Timp3, Tmem176a, Tmem87a, Tnc, Top1, Trps1, Tuba1b, Tubb6, Upf2, Vcam1, Vcan, Vgll3, Vim, Wwtr1, Zfp268

Down-regulated or lower (250):
1700025G04Rik, Aacs, Aasdh, Adam23, Adcy1, AF529169, AK157302, Akap8, Ankrd45, Ap4s1, Aplp1, Arhgap32, Ark2c, Arl5a, Armc8, Arpp19, Atmin, Atp6ap2, B3galt1, Bcr, Bpnt2, Ca8, Cachd1, Cacnb4, Cadm2,
Camk4, Casz1, Cbx1, Ccdc177, Ccdc88a, Ccni, Ccny, Cdc42se2, Cdc73, Cdh2, Cdk14, Cdkn1c, Celf4, Cetn2, Chl1, Clcc1, Clk2, Clock, Cmip, Cntn1, Cpne8, Cxadr, Cyp51, D630045J12Rik, Daglb,
Dcbld2, Dcx, Dhx57, Dip2a, Dlg2, Dnal1, Dner, Dnm3, Dock3, Dscam, Dyrk1a, Ebf1, Eif4g2, Elmo1, Elovl6, Enc1, Epb41l1, Ermp1, Exoc6b, Fam217b, Fam241a, Fam241b, Farsb, Fbxl16, Fbxo25,
Fgd4, Fgf12, Fhod3, Fos, Frzb, Rufy3, Galnt13, Gdi1, Gm13423, Gm13722, Gm17067, Gm3194, Gm3383, Gm3532, Gm43498, Gm45062, Gm9996, Gnai1, Gnao1, Gnas, Gnb1, Gng3, Gpm6a, Gpr85, Grb2,
Gria2, Grin2b, Gspt1, Gtf2h1, H3f3a, Hnrnpa1, Homer1, Hoxa9, Impact, Inpp5f, Insig1, Kbtbd4, Kcnb1, Kif16b, Kif3c, Kirrel3, Lactb2, Lgi1, Lmbr1, Lrfn5, Lrrc4, Lrrc55, Lss, Ebf3, Marcks,
Mblac2, Me2, Med23, Mical3, Mindy2, Mlxip, Mrpl16, Ms4a6c, Mthfsl, Naa35, Nars2, Nav1, Nbea, Ncam1, Ndrg4, Nfe2l1, Nrxn1, Nup85, Osgep, Patj, Pcdhb6, Pcdhga8, Pcid2, Pdcd7, Pde10a,
Pde3a, Pdf, Pex5l, Phf24, Pigp, Plcxd2, Plgrkt, Plppr4, Ppdpf, Ppp2r2a, Prkar2b, Prkce, Prmt7, Psmb7, Ptchd4, Ptp4a1, Ptprr, Pum2, Rab3a, Rab3b, Rab6a, Ralyl, Rapgefl1, Rc3h2, Reln,
Rgs17, Rnf225, Rnf24, Rnf41, Robo2, RP23-296K6.1, Rpl7l1, Saraf, Scel, Sec24b, Serbp1, Serpinb1b, Aig1, Sh2d1a, Shtn1, Siah2, Sipa1l3, Slc17a6, Slc1a2, Slc1a4, Slc25a16, Slc25a46, Slc35f4, Slc35g2, Slc6a6,
Slitrk5, Smcr8, Sp110, Spast, Sphkap, Sppl3, Sqstm1, Srebf2, Ssbp2, Ssr2, Stmn1, Stmn2, Stradb, Stxbp1, Synpr, Syt14, Syt7, Taf1, Tanc2, Tbc1d14, Tbpl1, Tenm3, Tmem200c, Tmtc1, Tnpo3,
Tomm5, Tor1aip1, Traf7, Trim3, Trim8, Ttc21b, Tub, Tubgcp4, Uap1, Ulk2, Unc13a, Vmn1r-ps128, Wsb2, Xlr3c, Yeats4, Zcchc17, Zfhx3, Zfp11, Zfp182, Zfp329, Zfp398, Zfp457, Zfp46, Zfp938, Zfyve28

Set: Involvement Motor Mir-218 Als GSE136409 2
Study: GSE136409
